Organism: Homo sapiens
Source: Harmonizome dataset NIBR DRUG-seq U2OS MoA Box Gene Expression Profiles
Set type: drug perturbation
Association: gene-drug perturbation associations by differential expression of gene following drug perturbation
Measurement: gene expression by RNA-seq

Increased expression (23):
- PDIA4 (protein disulfide isomerase family A member 4)
- APRT (adenine phosphoribosyltransferase)
- FKBP1A (FKBP prolyl isomerase 1A)
- MYL6 (myosin light chain 6)
- CSNK2B (casein kinase 2 beta)
- TIMM8B (translocase of inner mitochondrial membrane 8 homolog B)
- NPM1 (nucleophosmin 1)
- FAU (FAU ubiquitin like and ribosomal protein S30 fusion)
- TAGLN (transgelin)
- RPS5 (ribosomal protein S5)
- UBC (ubiquitin C)
- HDAC2 (histone deacetylase 2)
- SLC35D4 (solute carrier family 35 member D4)
- PRRX2 (paired related homeobox 2)
- KRT81 (keratin 81)
- CD151 (CD151 molecule (Raph blood group))
- RBP1 (retinol binding protein 1)
- DMBT1 (deleted in malignant brain tumors 1)
- NDUFA11 (NADH:ubiquinone oxidoreductase subunit A11)
- RPS15 (ribosomal protein S15)
- HSPB1 (heat shock protein family B (small) member 1)
- JPT1 (Jupiter microtubule associated homolog 1)
- KRT17 (keratin 17)

Decreased expression (4):
DHRS2, ACTN1, HNRNPA2B1, RPS11

Gene set: AD-11-FZ23_0.1uM
Dose=0.1uM, Alfuzosin, alpha1-Adrenoceptor Antagonists targeting ADRA1B (Novartis, 2092)
Link: https://pubchem.ncbi.nlm.nih.gov/compound/2092
